# CPC002 PC3 24H-cymarin-10.0

Organism: Homo sapiens
Source: Enrichr library LINCS L1000 Chem Pert
Set type: genes differentially expressed after treatment with a drug or compound
Resource: https://clue.io/

Up-regulated or higher (154):
ABCD3, ABHD2, ABLIM1, ACAN, ACAP1, ADCYAP1, ALDH18A1, AMDHD2, ANGPTL2, AP2S1, APOE, APOO, APOOL, AQP1, ARC, ARHGAP33, ARHGAP35, ARHGEF6, ARID5B, ARIH1, ATG9A, ATP11A, ATP1A1, ATP2B1, ATP5F1D,
ATP5MJ, ATXN10, BAP1, BIN1, C11orf71, C1QA, C1QB, C6orf62, CACNG4, CACNG5, CAPN10, CASP10, CAV2, CCDC59, CCDC81, CCKBR, CCL17, CCNC, CCND2, CCND3, CDC42, CDH4, CDKN1C, CEACAM21, CEP104,
CEP72, CEP76, CERS4, CHD8, CHMP1B, CLDN7, CNPY2, CNTNAP2, COL1A1, CORIN, CORO1A, CPD, CPEB3, CREB1, CREB3L1, CRNKL1, CRYGB, CYP51A1, DICER1, DMWD, DNASE1L2, DPM2, DPYSL3, DTL, DTNA,
DYRK2, EDEM3, EGF, EID1, ELAVL1, EMC7, EN1, EPOR, EPS15, ESR1, FAAP100, GAPVD1, GCNT2, GOLGA1, GPR107, GSTT2, GZMA, HAVCR1, HBB, HCG26, HEATR1, HEMK1, HIPK3, HNF4G, HOXA1,
HSF1, IGHM, IL16, ITGA2B, ITGB2, JPT2, KAT6A, KCNK1, MPIG6B, MYOZ2, NABP1, NOS2, NOS3, NOX4, NPTN, NUSAP1, OGG1, OR2B2, PAGR1, PAX4, PHKB, PKP3, PNP, POU5F1P4, PPIL2,
PRCP, PTPRF, PWP1, RAB11A, RAD50, RAD51C, RAP1GAP, REG1CP, RNGTT, RPL3, SLC14A2, SMYD3, SPEN, SUB1, SYK, TAF1A, TBC1D1, TBXA2R, TCP10L3, TFPI, TGFB2, TRAPPC3, TSKU, UBE2C, UBQLN2,
ZNF148, ZNF16, ZNF512B, ZNF91

Down-regulated or lower (128):
UTP25, GABBR1, ALX4, CCNK, DDR1, DCPS, DALRD3, NPRL2, WASHC4, FMO5, FER, COIL, FKBPL, ATXN7L1, EVA1B, FBXO11, ATP7A, CROCCP3, H3C7, EPB41L1, ATRAID, HBQ1, TBX3, CA4, ANK2,
CCDC33, ALDOA, CD24, TAT, ADAM23, GDPD5, AKAP1, SLF2, SUGCT, AMACR, EFNA5, ABCG1, CCDC40, ENTPD2, CACNB2, RAB11B, CAPRIN1, CTTN, RUVBL1, IL6, PRR5, BHLHE40, HOXD11, FOXG1, CREB1,
RNPS1, SLC75A1, FXR2, ABCC8, SKIC2, XRCC4, CDK9, CAPN3, GNB1, ABCA2, ALPK3, DYNC2LI1, H3C11, XPNPEP3, CAPNS1, HDAC6, ALMS1, MAP4K4, DCP1A, KLF9, ASPHD1, H2AC25, ABL1, FERMT2, ARMH3,
AKAP13, CLASP2, CEACAM5, FRMPD4, PLS1, JADE2, CRYZ, SNHG20, LYRM1, DLEC1, EIF3K, CLEC1B, TMCO1, CYP2A7, LPGAT1, CCN2, MVB12B, BTBD7, MEAK7, FBXO38, PFKL, ACAT1, CENPC, CLDN18, TMEM268,
DHX9, GBE1, EID1, ASAP3, ACYP2, GPC1, NPEPL1, FAR2, FOXO4, APBB2, ASMT, BBLN, ANXA2P2, ANXA2P1, CTSE, CLEC4M, ADK, MAPKAPK2, FAM53B, LBR, BNIP3L, COPB2, GABPB1-IT1, PUM2, CCDC144A,
MOG, CEP97, CLN3
